LYPD6B
Homo sapiens, Harmonizome dataset LINCS L1000 CMAP CRISPR Knockout Consensus Signatures

LY6/PLAUR domain containing 6B.  (NCBI Entrez Gene Database, 130576)

Link: https://ncbi.nlm.nih.gov/gene/130576
Set type: gene perturbation
Association: gene-gene associations by differential expression of gene A following perturbation of gene B
Measurement: gene expression by L1000 assay

Increased expression (249):
GAPDH, SPRED2, OLFM4, CXCL14, SFRP1, MT1E, LCN2, PITX3, SPINK1, CXCL12, AOC1, PROM1, HMGA1, AREG, HTRA1, CRYBG1, SLC12A2, VTCN1, SPRY2, SNCA, GABRP, SLC5A6, EMP1, DACH1, CYBA,
FBN2, PDGFRA, TRIM29, MGLL, CLTB, TEX10, LGALS4, DPEP1, KRT15, PABPC4, MAB21L1, KRT23, DGKZ, SORBS3, BLNK, LYN, SRPX, PNMA8A, SERPINA1, MT1F, MMP7, OXTR, S100A11, MYBL1, KLK10,
PRPF4, NPIPB3, MT1HL1, PEG10, JCHAIN, RRAGD, CTSD, PDZK1IP1, ADD3, PLCB1, PRG2, UCHL1, RFTN1, NTRK2, SERPINB5, TICAM1, EIF5A, MT1G, MT1H, TXLNA, TFF1, CRABP1, ABLIM1, KRT8, MT1X,
DDAH1, FGF1, KRT5, KCNJ16, TGFA, SMAD3, PFKFB3, NT5E, ALDOB, ELF3, SEMA5A, KLK11, SHB, THBS4, ANK2, NEDD9, TCN1, NOP53, LEFTY1, PTHLH, PKM, FBLN5, ECM1, RAB11FIP1, BHLHE41,
AUTS2, MYH11, KRT13, RIPK2, KRT19, GREM1, DKK3, LGALS3, PTK2B, HIP1R, ZFP36L2, SMAGP, FGFBP1, NDUFV1, TSPO, ASXL2, STC2, SIRPA, ATP8B1, GMDS, CDH3, NEBL, VPS37B, EEF1D, HSPA1A,
SPOCK1, XPNPEP1, KRT14, MDK, FCGBP, ITM2C, DYNLL1, SDC1, GPRC5A, PDCD4, FABP4, MOXD1, CXCL8, PLAUR, RPS6KA2, LHFPL6, IGFBP5, PHLDA1, SPRR3, IGFBP6, SWAP70, TPSAB1, ASRGL1, TM4SF1, SCD5,
ZNHIT1, LMNA, WWC1, PLXNA1, NAV2, CRABP2, ZFHX4, MYO6, PTPRE, ZNF160, ADM, SFXN3, DPYSL2, GPX4, PELI1, PAPSS2, MME, PADI2, CRISP3, G0S2, SMURF2, AMPD2, TARP, RUBCNL, SMURF1,
NANS, MBD2, FBP1, SCPEP1, NOTCH1, BBLN, MGP, ZNF721, SLC4A4, PLPPR4, ABCB1, BASP1, PPIF, LGALS1, IER5, BAX, AZU1, CEACAM7, VNN1, TPCN1, PCOLCE2, GPX2, KIAA0319L, ARMCX1, TMC5,
CEACAM5, TNIK, MACROD1, GLA, MAP2K2, PLEKHJ1, ST14, PAMR1, SUPV3L1, DNAJB2, MAPK13, GALNT6, CDV3, SGK1, JUP, ELK3, CEBPD, RND3, CLEC11A, GSDMB, KRT6B, MEIS2, IPO13, TMEM63A, MINK1,
POU2AF1, CTSG, ERCC1, GAREM1, SIGLEC15, PENK, PRSS12, OPHN1, PTPRN2, H1-10, FAM171A1, CLEC3B, ERLIN1, NBEAL2, NDE1, DEFA4, NOTCH2NLA, HAUS2, PPBP, MSLN, FSCN1, CELSR2, GEM, HOMER1

Decreased expression (249):
TCTA, CXCL9, CD99, CXCL10, GBP1, ADGRG2, IFI44L, SELENOP, CLEC2B, MAN2A1, IDO1, CPB1, CXCL11, NUSAP1, DNAJA3, GZMA, ANOS1, SNX10, CCL8, TDO2, CHN1, CD40, RDX, COL11A1, GSTT1,
PTK2, C11orf71, NEK7, GNAO1, MB, ST13, SST, RHOA, TMEM126B, NR4A2, IFITM1, LEF1, PON3, SERPINB9, CCL4, WT1, ITM2A, TMEM135, TSPAN13, CALCA, ERBB3, CNPY3, ENPP1, CREG1, BCHE,
SERPINI1, COL1A2, NIT1, GCH1, SNHG14, SRP72, KHNYN, SRP9, NELL2, LAPTM4B, FOXO1, BST2, CP, TENT5A, ALG8, RXRA, FZD5, SNX13, SPRY1, HP, NID1, BTN3A3, TMEM230, SPON1, KDM6A,
ABCG1, DHFR, CD69, IFI44, CALD1, AKR1B1, ARNT2, LUM, FCGR2A, TMSB15A, NVL, HS2ST1, MRPS30, SPTSSA, AIM2, CXCR4, PSMA3, ENPP2, CPM, RRM2, PIGC, SMARCA1, SYNGR3, SUB1, TMEM106B,
PRDX4, EIF4G1, SHROOM2, RESF1, PRDX2, CLNS1A, PTGER3, TIA1, PRKCB, HNMT, GIMAP4, CBR4, GIMAP6, CLDN1, SRD5A1, SORD, EIF1AY, CHMP5, CNN3, HCRT, STAM, EDNRB, PLPP1, CITED2, EGR2,
CLN5, SERPIND1, GIMAP5, MEA1, HPGD, RCN2, COLEC12, ASF1A, CPVL, RARRES2, NDNF, KDR, PCSK6, CD2, GGCX, TSPAN31, PSMD10, SSBP2, RASL12, GYG2, REEP1, LRRC15, SSX1, USPL1, LCP2,
C11orf58, PNOC, F13A1, COL18A1, OGT, SRSF1, MS4A6A, ELP1, FASTKD3, PSAT1, GNMT, H2AZ2, FRS2, HCP5, NTS, SELENBP1, IFITM3, HSPE1, ORMDL2, SMCHD1, PAK1, GTF2A2, MOB4, RHOB, ALDH3A2,
YWHAH, SAMHD1, CPE, PER3, YAP1, HOXD1, MPI, TPM4, SNAP23, AIMP1, KLHDC2, NAAA, NEFH, AP1S2, SLC22A4, WWC3, ZNF226, PCSK1, MRPL42, INSIG2, VCAM1, C1QA, GLO1, MAGEA3, BNC2,
HAPLN1, AGT, LAMA4, FOXA1, GZMK, WFDC2, SMC1A, DPM3, GBP2, MMP10, CYP26B1, NNT, VRK2, PSMA1, C1QB, CHAC1, ISG15, OAS1, CREBZF, ANGEL2, SRSF6, RPS4Y1, TMEM14B, ANKRD49, PRUNE1,
VWA1, COL5A2, GPATCH8, COL4A5, ALDH9A1, GANAB, SELL, KMO, MCAM, PIGP, SERPINH1, ENO2, ARL5A, FGL2, NDUFS2, ABCA6, CCR5, TGFB3, SC5D, KCNK3, BTBD3, ENSA, RSAD2, STMN1
